Organism: Homo sapiens
Source: Harmonizome dataset NIBR DRUG-seq U2OS MoA Box Gene Expression Profiles
Set type: drug perturbation
Association: gene-drug perturbation associations by differential expression of gene following drug perturbation
Measurement: gene expression by RNA-seq

Increased expression (44):
GAPDH NDUFA3 APRT AKR1B15 RPLP2 UQCC3 COX6B1 RPS21 RPL36 C19orf33 BUD31 FAU NAA10 RPS27 PSMC3 PSMB6 RPS15 RPL38 UBB RPS29 LIN28B HSPB1 COX5B LMNA XAGE1A
RPL19 RPL35 ELOB ROMO1 SCAND1 MLF2 DMAC1 RPS14 MZT2A POLR2E PPDPF TUFM TSTD1 TIMP1 RPL37A GSTP1 GSDMD UBC UQCR11

Decreased expression (14):
MCUR1, CMPK1, UBAC1, ZFP36L2, COTL1, GINS1, SACK1D, NSD2, AVEN, IER2, SMAD7, EPDR1, MYEOV, SRSF9

Gene list: AB-64-NN66_1uM
Dose=1uM, [1-(2-Chloro-4-ethanesulfonyl-benzyl)-2-methyl-1H-pyrrolo[2,3-b]pyridin-3-yl]-acetic acid, CRTh2 antagonist targeting PTGDR2 (Novartis, 11704178)
Link: https://pubchem.ncbi.nlm.nih.gov/compound/11704178
